Set: Glasdegib_COLO 205
Species: Homo sapiens
Database: Harmonizome dataset Tahoe Therapeutics Tahoe 100M Perturbation Atlas
Description: Glasdegib perturbation in COLO 205 cell line (Tahoe Therapeutics)
Set type: drug perturbation
Association: gene-drug perturbation associations by differential expression of gene following drug perturbation
Measurement: gene expression by RNA-seq

Increased expression (100):
HSP90B1, RNF149, ERRFI1, OGA, GOLGA4, B4GALT5, GBE1, RPS6, P4HA1, HSPA5, ZMYM2, UBR2, SBF2, MATR3, ARGLU1, PRRC2C, KMT2C, ATP2C2, PTBP3, PDK3, ESYT2, PIK3C2A, BNIP3L, TXNIP, PDIA3,
PJA2, PTEN, ERO1A, YEATS2, PRELID2, MGAT5, TSC22D2, AHI1, USP3, ZNF638, RPL11, DENND4C, WDR26, BIRC6, HIVEP3, MXI1, ZDHHC20, ARRDC3, RPL26, MLPH, TTC3, IFNGR1, RLF, DHRS3, PACSIN2,
KDM3A, MBOAT2, MCTP2, NDRG1, HSP90AB1, LUC7L3, SUCO, PAN3, PHC3, CAMTA1, PFKFB3, SMAD3, MYH9, PPP1CB, PDIA4, CEP350, BHLHE40, LRCH1, TNRC6A, AHNAK, RBM33, WDR45B, RNF43, EXOC1, PDS5B,
RPL37A, PLOD2, HELZ, SFXN1, PFKP, USPL1, ARID4B, HNRNPA2B1, RALGAPA2, FNDC3A, PNISR, PGK1, TBPL1, SECISBP2L, SRRM2, KANSL1, ZNF451, RAPGEF1, AKAP9, VOPP1, HNRNPA1, GRK3, UTY, RNF145, TENT2

Decreased expression (100):
- EPSTI1 (epithelial stromal interaction 1)
- STAT1 (signal transducer and activator of transcription 1)
- LMO7 (LIM domain 7)
- EGR1 (early growth response 1)
- RNF213 (ring finger protein 213)
- MX1 (MX dynamin like GTPase 1)
- RIGI (RNA sensor RIG-I)
- PARP14 (poly(ADP-ribose) polymerase family member 14)
- ANXA2 (annexin A2)
- MACC1 (MET transcriptional regulator MACC1)
- SYNE2 (spectrin repeat containing nuclear envelope protein 2)
- SP100 (SP100 nuclear body protein)
- MX2 (MX dynamin like GTPase 2)
- DNAJC15 (DnaJ heat shock protein family (Hsp40) member C15)
- PLSCR1 (phospholipid scramblase 1)
- GMDS (GDP-mannose 4,6-dehydratase)
- LYZ (lysozyme)
- EZR (ezrin)
- CHST11 (carbohydrate sulfotransferase 11)
- SPATA13 (spermatogenesis associated 13)
- MYO1E (myosin IE)
- EPS8 (EGFR pathway substrate 8, signaling adaptor)
- RAB7A (RAB7A, member RAS oncogene family)
- IFIT3 (interferon induced protein with tetratricopeptide repeats 3)
- ITGA6 (integrin subunit alpha 6)
- GCLC (glutamate-cysteine ligase catalytic subunit)
- RABGAP1L (RAB GTPase activating protein 1 like)
- C6orf132 (chromosome 6 open reading frame 132)
- JUN (Jun proto-oncogene, AP-1 transcription factor subunit)
- CYP3A5 (cytochrome P450 family 3 subfamily A member 5)
- SLC12A2 (solute carrier family 12 member 2)
- FOS (Fos proto-oncogene, AP-1 transcription factor subunit)
- B2M (beta-2-microglobulin)
- LOC102724023 (glutamine amidotransferase class 1 domain containing 3B)
- TMC5 (transmembrane channel like 5)
- DDX60 (DExD/H-box helicase 60)
- INTS6 (integrator complex subunit 6)
- XAF1 (XIAP associated factor 1)
- SNTB1 (syntrophin beta 1)
- EIF2AK2 (eukaryotic translation initiation factor 2 alpha kinase 2)
- NCKAP5 (NCK associated protein 5)
- VMP1 (vacuole membrane protein 1)
- NPSR1 (neuropeptide S receptor 1)
- EXT1 (exostosin glycosyltransferase 1)
- PMP22 (peripheral myelin protein 22)
- SQSTM1 (sequestosome 1)
- EPHB2 (EPH receptor B2)
- VCL (vinculin)
- TSHZ2 (teashirt zinc finger homeobox 2)
- ARHGAP26 (Rho GTPase activating protein 26)
- MAML2 (mastermind like transcriptional coactivator 2)
- RSAD2 (radical S-adenosyl methionine domain containing 2)
- IRF1 (interferon regulatory factor 1)
- AREG (amphiregulin)
- IFI6 (interferon alpha inducible protein 6)
- ARHGEF38 (Rho guanine nucleotide exchange factor 38)
- ZSWIM6 (zinc finger SWIM-type containing 6)
- NAALADL2 (N-acetylated alpha-linked acidic dipeptidase like 2)
- MCU (mitochondrial calcium uniporter)
- ERN1 (endoplasmic reticulum to nucleus signaling 1)
- MECOM (MDS1 and EVI1 complex locus)
- TJP1 (tight junction protein 1)
- STAT3 (signal transducer and activator of transcription 3)
- DDX60L (DExD/H-box 60 like)
- STS (steroid sulfatase)
- CATSPERB (catsper channel auxiliary subunit beta)
- CCNL1 (cyclin L1)
- MUC13 (mucin 13, cell surface associated)
- IGFBP3 (insulin like growth factor binding protein 3)
- PERP (p53 apoptosis effector related to PMP22)
- OAS1 (2'-5'-oligoadenylate synthetase 1)
- OASL (2'-5'-oligoadenylate synthetase like)
- ETV6 (ETS variant transcription factor 6)
- EFNB2 (ephrin B2)
- LAP3 (leucine aminopeptidase 3)
- ERBIN (erbb2 interacting protein)
- PLA2G2A (phospholipase A2 group IIA)
- IFI27 (interferon alpha inducible protein 27)
- IFIH1 (interferon induced with helicase C domain 1)
- RAB11FIP1 (RAB11 family interacting protein 1)
- ATP11A (ATPase phospholipid transporting 11A)
- PHACTR4 (phosphatase and actin regulator 4)
- IFIT2 (interferon induced protein with tetratricopeptide repeats 2)
- PRKCA (protein kinase C alpha)
- RBM47 (RNA binding motif protein 47)
- PARP9 (poly(ADP-ribose) polymerase family member 9)
- ZC3HAV1 (zinc finger CCCH-type containing, antiviral 1)
- MEIS2 (Meis homeobox 2)
- ARIH1 (ariadne RBR E3 ubiquitin protein ligase 1)
- SLC7A1 (solute carrier family 7 member 1)
- NFKBIZ (NFKB inhibitor zeta)
- ELOF1 (elongation factor 1)
- OAS3 (2'-5'-oligoadenylate synthetase 3)
- OAS2 (2'-5'-oligoadenylate synthetase 2)
- APOL6 (apolipoprotein L6)
- MAP7 (microtubule associated protein 7)
- FOXP1 (forkhead box P1)
- OCLN (occludin)
- BLZF1 (basic leucine zipper nuclear factor 1)
- HLA-B (major histocompatibility complex, class I, B)
